BRD-K74840245_-666_A375_6.0_h_10.0_um
Homo sapiens, Harmonizome dataset LINCS L1000 CMAP Signatures of Differentially Expressed Genes for Small Molecules

Set type: small molecule perturbation
Association: gene-small molecule associations by differential expression of gene following small molecule perturbation
Measurement: gene expression by L1000 assay

Increased expression (26):
- ORC1 (origin recognition complex subunit 1)
- ALOX5 (arachidonate 5-lipoxygenase)
- LTF (lactotransferrin)
- TFRC (transferrin receptor)
- SERPINA1 (serpin family A member 1)
- MTSS1 (MTSS I-BAR domain containing 1)
- BTG2 (BTG anti-proliferation factor 2)
- LPAR6 (lysophosphatidic acid receptor 6)
- RGCC (regulator of cell cycle)
- 1060P11.3
- DIPK1A (divergent protein kinase domain 1A)
- ARG2 (arginase 2)
- MMP12 (matrix metallopeptidase 12)
- MME (membrane metalloendopeptidase)
- MEST (mesoderm specific transcript)
- MMP7 (matrix metallopeptidase 7)
- PLAU (plasminogen activator, urokinase)
- CXCL10 (C-X-C motif chemokine ligand 10)
- RGS2 (regulator of G protein signaling 2)
- PON3 (paraoxonase 3)
- PTGER4 (prostaglandin E receptor 4)
- EEF1A2 (eukaryotic translation elongation factor 1 alpha 2)
- PSD3 (pleckstrin and Sec7 domain containing 3)
- MMP9 (matrix metallopeptidase 9)
- CD38 (CD38 molecule)
- CD40 (CD40 molecule)

Decreased expression (18):
- BAMBI (BMP and activin membrane bound inhibitor)
- C6orf62 (chromosome 6 open reading frame 62)
- DLC1 (DLC1 Rho GTPase activating protein)
- EGR3 (early growth response 3)
- HOXA5 (homeobox A5)
- IGFBP3 (insulin like growth factor binding protein 3)
- KLF4 (KLF transcription factor 4)
- LAMC1 (laminin subunit gamma 1)
- MGLL (monoglyceride lipase)
- NRIP1 (nuclear receptor interacting protein 1)
- RAD51C (RAD51 paralog C)
- SERPINB2 (serpin family B member 2)
- SLIT2 (slit guidance ligand 2)
- SRPX (sushi repeat containing protein X-linked)
- TIMP3 (TIMP metallopeptidase inhibitor 3)
- TIPARP (TCDD inducible poly(ADP-ribose) polymerase)
- TNPO1 (transportin 1)
- ZMIZ1 (zinc finger MIZ-type containing 1)
